Gene set: GSE151612 0 V 7 PRACINOSTAT HUMAN
Species: Homo sapiens
Database: Enrichr library RummaGEO DrugPerturbations 2025
Study: GSE151612
Set type: genes differentially expressed after treatment with a drug or compound
Resource: https://rummageo.com/

Up-regulated or higher (1132):
CXCR4 ARHGEF11 CAV1 PTPN2 NOTCH2NLC XKR7 MAP3K3 PDGFRB LATS2 ALDH3A2 ZNF8 HEXIM1 BAHCC1 GNAO1 TMPRSS3 RIN3 PLPP1 BRF1 FER GTSF1 FECH CBFA2T2 C1orf21 ETNK2 TIAM1
RORA NUB1 HAPLN3 ACSS2 RAPGEF1 RNF41 PPP1R1B ABLIM2 HOXC4 KLRC2 NBDY GALNT10 CMTR2 CFH ZNF669 ANKRD13D ARHGAP18 DIRAS1 CASP4 HEY2 ATRX LEMD3 BEST3 IFNAR2 MIA3
ZNF438 ADPGK FMNL2 SLCO4C1 MAP3K12 HLX RNF125 MVB12B ZNF224 MTMR2 NBPF12 VWC2 RPS6KA2 DUS4L-BCAP29 PPP1R16A ZC4H2 RCN1 ZC2HC1A GPR162 NRN1 MDH2 NEURL1B TMEM263 MAN1A1 CLCN5
USP35 ZNF365 RHEX GNG7 DTX1 HR P2RY10 PELI2 TMEM39A GPRIN1 CERK IER5 TPST1 ACTN3 GRAP2 ANO10 TEX2 NMT2 S1PR4 APOL6 THNSL1 CREB3L2 GDA FUT7 TBC1D9
EPN2 ZEB2 IKBKG PLCL2 IFIH1 HDAC6 PSMA8 PWWP2B ZNF250 VPS26B PPFIBP2 PRKG2 SCN3A PDZK1 DNAJC6 TRPS1 ARID3B TRIM44 ANKRD29 DGKA TMPRSS11D POMZP3 GPR179 MAPKBP1 PML
PPFIA4 GSAP TACC2 S100A10 TMCC2 TTC7B LILRA4 SPARCL1 CLOCK RAB3IP WNK2 KLF7 CDK4 MAP3K21 PSMD10 EEF1D PTPN12 ZNF121 SLC25A39 PPP1R26 SYNE3 TFDP2 TCL1A ELAPOR1 GK
PDLIM1 STX3 EVC ZNF773 CCM2 DISC1 ZNF608 OPN3 SOX4 FRMPD3 CCDC188 GPSM1 APLF TNFRSF21 SLC9A7 INSR HRK RPS6KB2 FNBP1L CMTM7 RESF1 UMODL1 AOX1 THRA GARNL3
INF2 HDAC8 MSRB2 SPRY1 IL16 KIAA1328 OTUD5 NCOA1 MPZL1 DPY19L2 CYP2C8 PLXNB1 TRMT112 ZNF704 EPHX2 PLAAT4 ZNF618 IGF1R PPP1R10 FBP1 ARL15 ENAH ZC3H10 STING1 GAA
CBR3 SLC9A9 WBP2NL DTX4 RUSC1 RAD52 ARHGAP39 PDE8A SCCPDH ETV6 YBX3 NBEAL1 AKR1C2 SLC22A15 ZNF311 ARHGAP42 RALGPS1 ZNF772 NCK2 ST14 TSHR SCOC ADAM29 GAPT RAVER2
SLC16A10 GBP1 MPST SESN1 SCAPER EPHX1 PACC1 ADAMTS10 TNFSF10 IFITM1 C8orf88 ABCD2 XYLT2 ZNF672 LHX2 PLEKHA5 CTDSP2 ACOT9 SCARB2 LAIR1 TSEN15 KANSL1L COL6A1 CAMK1D ADARB1
NDUFAF1 PPM1E NT5E RNF141 DNAJC12 COMMD7 TSPAN32 UBE2E1 JAKMIP1 TTLL7 FAM86B2 SH3PXD2A PARP10 TRIO CCDC191 SNTA1 ENPP2 ERO1B MTM1 JARID2 TMEM131L ARID3C NDRG1 EIF5A2 PKN1
PLXNA3 ABCB1 CPSF4 ZNF304 ACSS1 B4GALT6 PIGC CSGALNACT1 ABHD12B CHML LIMD2 LAMP5 L3MBTL3 ZNF766 GPR63 GNAZ CLEC2D STARD5 MOCS3 TIMM17B XBP1 TRIM21 BLVRA CYP2R1 MYBPH
RTKN RGPD6 RUBCNL BMP3 ADAMTS18 LRP6 TNRC6C OTUD1 KDM5B MOXD1 CIPC FNDC3B PIN4 SOCS2 TSHZ1 ARHGEF2 WDSUB1 ZBTB33 RAG1 AMOT CGAS SLC5A9 FGFRL1 ELFN1 CREG1
HOXC6 CD163L1 IFITM3 ZNF335 MLKL TFPI KLF2 TRPC4AP TKTL1 RCVRN SYNJ1 HOXB3 ZSWIM6 ABHD17C NECTIN2 SLC25A24 FAM161A IRF1 GDPD1 UBE2W CRMP1 GIMAP8 H3-3B ATP7A OAF
LITAF GRAMD4 CD24 CCL28 TMT1B ZKSCAN1 ACSM3 MIMS2 RUFY2 ROBO2 KIFAP3 CLTCL1 UBE2Q1 MARCKS TRIM56 LRIG3 PLEKHO1 ORMDL3 ID3 SERPINH1 KRTAP5-11 FNDC3A AASS C11orf21 SRSF8
FOXP2 DAPL1 IFITM5 MBOAT2 AMPH MYL4 LRRC37A3 FBXO3 SLC12A7 NPPC PELI3 POGLUT2 ZC3H3 STARD13 NEO1 CECR2 TOP2B CYSLTR1 L1CAM PCCA DNMT3A SWT1 SBSPON PRKCB CASP1
ADIPOR2 TMEM170B CISH CXXC4 SEMA4B C20orf96 TMEM117 ZNF3 PTPRU QSOX1 ACBD6 SAV1 AMOTL1 ZNF225 DISP1 KREMEN1 ZFYVE9 RTL8A ANKRD49 ZNF671 SPTA1 DACT1 OCRL RAPGEF3 MPEG1
RASSF6 PDE4B RPGR ADD2 SNX18 GGPS1 DDX60L CCRL2 PDE4DIP BFSP1 VWA5A SMTNL1 KMT5B RAB40B PHF20L1 SEZ6L2 PRDM1 PTPRE GRIPAP1 TRPM4 IFT172 NTPCR EIF4E3 KCTD6 ZNF621
ZNF211 CCDC50 NOTCH2NLB RASAL1 NOTCH2NLR ZNF212 PHETA1 FRY RASGRP2 SIX4 DOCK10 PDK2 SAMD9 MAF1 NKIRAS1 CHST12 ATRNL1 PIKFYVE TP63 SMAD1 RPS4X EDA2R NAP1L3 TMEM79 CBR1
SHARPIN F11R UXS1 HSH2D PRR23A RIMS3 FAM3B FAM151B PPM1D AKT3 SKOR1 MYB PARP6 ZBTB42 HBEGF LARGE1 SH3BGRL PECR PGGHG SUCO AGPAT4 CARD16 COL19A1 SLC25A45 ZAP70
SFT2D2 C12orf42 ATOH8 ZNF57 TFAP2C C1orf35 SEPTIN6 NCF2 BTN3A2 CLYBL TAMALIN MTSS1 VTCN1 ZNF358 GIMAP2 CCNB3 NPTX1 SMIM24 SMIM29 MARCHF9 AEBP1 HCK KCNK10 PORCN SKAP1
SHISA4 CD55 AKAP7 RASSF8 UPF3B COLGALT1 ZNF687 SF3B4 ZNF16 IRF2BP2 CPED1 C12orf57 CNTNAP1 GPR160 CLMB NENF ZSCAN9 PRAME BMP7 ZFP92 CYTH3 RARB CD84 BCOR CASK
TRPM2 AK1 IFIT5 CDRT4 ZIC5 ZYG11A ZNF853 OGFRL1 ZNF623 TLE2 C1orf198 HELB SPATA6 HIP1R SNTB1 EVC2 IFITM2 NACA INSM1 PPP3CA SOX2 TLR4 DAB2IP GAB2 MEF2D
YES1 NLGN2 BIVM MEX3A CDHR3 NCAPG DNAJC1 ELP4 PNPLA2 NR6A1 AXIN2 PRR15L TSPAN5 CINP NIPAL2 REPS2 KCNA3 NMI LRRC14 KLHL25 IGF2R PROSER2 PRKAR2B NOL4L IQSEC1
TIMP1 KIF13A LRFN1 CEP70 PSMD4 AKT1 UBL3 PI4KB TMEM278 DLGAP3 SAMD9L ZCRB1 AP1S3 TRAF6 CHST7 ABCB4 KSR1 DOP1B GNG4 CSPG4 CDC14A CELSR1 ADORA1 AZIN2 CAV2
RNF24 STK24 F8A1 FGGY CERCAM PARP12 LRTM3 SATB2 FOXN4 ZNF26 RNASE6 PATE2 ZNF391 ZKSCAN2 GNG11 CST3 CBX2 ATP23 HEATR6 ATP8B2 EPDR1 WFS1 MGAT5B PRCC PLAAT3
ETFDH IRF4 ARHGAP32 PLGLB1 TNFRSF19 MEGF11 SMAP1 TELO2 FOXP1 SPRING1 TMIE ZFP28 ULK1 HSP90B1 DYRK4 ARHGAP17 NLRC5 RFPL2 ZSCAN21 GALNT1 BTN3A3 SARDH IFT57 SORBS1 KLHL26
NSUN7 DUSP3 KLHL20 PCDH9 LMBR1L SLFN11 B3GALNT2 ADM UBE2F OS9 KLF3 ZBTB18 APH1A RELL1 JADE3 ZNF74 APOL3 ABCB9 GPC6 KHDC1 AQP7B EPHB6 GRAMD2B BMAL1 TMEM183A
BUB1B-PAK6 ASRGL1 GPR155 PPM1H KIF1B TUT1 AUTS2 FSTL5 FYN AVPR1B MGST2 PGM2L1 IGFBP4 CRTAC1 HLA-C LGR4 DST ORAI2 NKX6-3 ARID4B JMY CHST2 PIGU ABCA3 NKAP
RIMS2 LMBRD1 AKAP9 RBM47 MUC16 FCHO2 VPS37B CDK9 GLCCI1 CNTLN PARP15 HECTD2 KCNT2 NRM ASB12 SUSD3 HDX NREP GDI1 CAMSAP2 UBE2L6 ZNF7 TBC1D4 OCA2 TRIM3
SPINT2 CALHM6 PPP1R9A PPP1R13B B4GALT3 PLAC8 KIF27 RAB31 SNPH STK39 MATCAP2 NBPF19 PIP5K1B S1PR1 ARHGAP23 PCNX2 ZKSCAN5 PEX19 FZD6 FBXO25 ISY1-RAB43 IMMP1L BBX CDK18 BAZ2B
IRAK4 UNC13D MDM4 PRL RFFL GAS1 MEX3C TSNARE1 REPS1 CORO1C PGBD1 SLC14A1 PJA1 BOP1 PRXL2B EXOC6B ENTPD6 FAM234B RBM41 TTC39C CNPY2 EFCAB13 PREX1 OPRL1 ABCD1
RCAN2 CTNNA1 NBPF14 PAX6 PTGR3 TRPC6 MAML2 ADO YPEL2 IGL MAP3K20 SHROOM3 TNNC2 ZNRF3 BCR TRIM36 CTSO CD47 XPNPEP2 CCDC112 SBF2 OTUD7B FSD1 PMP22 PKIA
BEND5 DENND2A CEP95 SCN4A GOLGA4 ZNF431 BSPRY PERP PRKD2 MERTK RFX2 DDR1 SEMA3G GDF11 PATE4 DGAT1 PHC1 PCTP ZDHHC11B EFNA4 TDRD15 TBC1D16 PITPNM2 DCBLD2 SH3BP5L
ARL4A MRPL55 RXRA MAGED1 TSPAN7 TASL SLC46A2 NINJ1 SLC49A4 PYGL SHANK1 PRG2 PLCH1 MAFA IGSF8 MID1IP1 HOMER2 DNMBP SIPA1L2 SH2D4B TTBK2 UCP3 HSPBAP1 CHST11 APOL2
TCEAL4 DOCK7 C11orf96 POGLUT1 ZNF77 PLCXD2 COQ8A FLT1 BAALC LIMD1 AFF3 CMC4 CELF2 RSAD1 NRTN SLC25A53 ZBED5 NOS1AP PAXBP1 ALDH4A1 GSTA4 CDHR1 EBF1 PDIA5 ACVR2B
IL6ST GAS7 DSTYK ARID5A SNAPIN SPTBN1 SMOX ATP8A2 MPP7 SPINT1 FUOM ZNF75D KLF13 ELOVL3 DNMT3B STARD9 GRID2IP PON2 SLC6A8 EFHC2 PER3 HLCS CD99L2 TTC28 TAPT1
CTSF DGCR6L LCN6 NUAK2 ZNF521 ABCC5 PTPN4 AP1AR ZCCHC24 KIFBP PXYLP1 DYNC2I1 CD96 TOX2 HDAC5 KCNN4 PLPP7 UTS2B AAK1 ABCA2 CPNE1 NFE2L3 KIF21A EHD4 ERN1
ADH6 C2CD2 TGFBR2 NHSL1 USP51 HLA-B PTPRD KCTD17 TCL1B ITM2C C15orf61 LAG3 GPHN HIPK2 DOK2 AFF1 SMAD6 LAMA5 USP25 NPTN NDUFV3 DCAF5 WDR49 CCDC141 LRFN3
SOCS5 ATP5MC2 HEBP1 ODR4 IFNAR1 EEF1A1 OASL CHD7 ANKRD65 LCN10 ITM2A VPS35 ADGRA2 TARBP1 RPRML UNC13C NIBAN3 HLA-DRB4 PCNX4 TRRAP DUSP15 H2AC21 CD44 CALCRL HSDL1
RNF144B ZNF556 ITSN1 CNKSR2 GMFG RPSA2 SLC2A13 HPGD PNMA1 NRXN2 KCNS3 UST PTEN SIGMAR1 LRRC63 IRS2 KIF3C TLE4 NAT8 TLE1 WASF1 PLGLB2 MTO1 TMEM185A DUSP12
TMEM178B MORC4 SATB1 KLHDC10 ACER3 ACSM1 ZBED1 PODXL2 PIM2 TRIQK MAP7D3 SEMA4F GPC2 TSC22D1 MXI1 GNA12 VPS72 TCAF1 TMEM54 MX2 CASZ1 TRIM13 CLEC1B KIF20B NOD2
CILK1 PYHIN1 KDM5A HMGN3 KLRC3 GAB3 GPS1 HS3ST3B1 BROX RCSD1 REPIN1 RAG2 NECAB1 PPM1L CCDC195 ZC3H12B MTERF2 OPTN CABYR CTBP2 NLRP6 C14orf132 SNX20 PRKCE NAV1
TRMT2A CLCN4 CCDC198 RHOBTB1 ZC3HAV1 SUB1 BBS4 MMP1 SP140L APBB2 RNASEH2B KCTD15 ADCY9 SLC31A2 VAMP4 PSD3 CALCOCO2 SH2D4A OSBPL1A CHD6 NUDT16 SNX7 HAX1 GLUL ROBO3
NPL KCNJ12 TDRKH WASL SLC17A5 EFR3A NT5DC1 TYW1B RHOBTB3 DOK7 GNS GXYLT2 TGIF1 COBLL1 VPREB1 ATXN7L1 GIGYF1 METAP1 TCF7L2 COMMD3-BMI1 DIXDC1 EGLN3 CCDC71L SIDT1 SPRY4
CHST15 TRIM32 GAREM1 CALML6 PTPDC1 FMN1 MRO

Down-regulated or lower (1043):
A2ML1, A4GALT, ABCA12, ABHD14A, ABHD6, ABI3, ABR, ACADM, ACADVL, ACAP1, ACAP2, ACO2, ACOT1, ACOT2, ACSL1, ADAM19, ADCY8, ADGRG5, ADRB2, AFMID, AFTPH, AGK, AGO1, AHR, AK5,
AKAP13, AKNA, AKR7A2, ALAS1, ALDH1A3, ALDH5A1, ALKBH3, AMFR, ANGPTL6, ANK3, ANKEF1, ANKHD1, ANKRD13A, ANKRD13C, ANKRD44, ANO9, ANXA6, AP3D1, AP3S1, APOBEC3C, AQP3, ARGLU1, ARHGAP22, ARHGAP25, ARHGAP9,
ARHGEF26, ARHGEF3, ARHGEF33, ARHGEF37, ARHGEF7, ARL2BP, ARL8B, ARMC1, ARMCX2, ARPC2, ARRDC4, ASAH1, ASB2, ASPH, ASPNAT, ASTL, ATE1, ATP1B1, ATP2C1, ATP5IF1, ATP5MC3, ATP5ME, ATP5PB, ATP6V1H, ATP8A1,
ATPAF2, ATXN10, AUH, B3GALNT1, BABAM1, BASP1, BCAR1, BCAR3, BCL2A1, BCL6, BEND4, BFAR, BICDL1, BLK, BLOC1S6, BNIP3, BOLA3, BORCS8-MEF2B, BPNT1, BTNL9, C12orf75, C17orf100, C1D, C6orf89, C8orf44-SGK3,
C9orf72, CAB39, CACNB4, CAMK1, CAMK2G, CAMTA2, CAP1, CAPZA1, CAPZB, CARD8, CASP6, CBX6, CCDC120, CCDC144A, CCDC152, CCDC17, CCDC186, CCDC25, CCDC39, CCDC6, CCDC78, CCDC85A, CCDC88B, CCDC88C, CCL4L2,
CCM2, CCND1, CCNH, CCPG1, CD180, CD22, CD27, CD28, CD52, CD53, CD82, CD83, CD86, CD99, CDC42EP3, CDK14, CEPT1, CES2, CES3, CHCHD10, CHCHD2, CHCHD7, CHD9, CHFR, CHI3L2,
CHMP7, CIBAR1, CILP2, CKLF, CKLF-CMTM1, CLCN2, CLCN6, CLIC4, CMPK2, CMTM4, CNIH1, CNN1, COA1, COG6, COL23A1, COL4A3, COL4A4, COL5A1, COMMD8, COPS2, COQ3, COQ9, COTL1, COX15, COX16,
CPEB2, CPEB4, CPNE3, CPNE5, CPT1B, CPT1C, CREM, CRHBP, CRIP3, CSK, CSNK2A2, CSRNP3, CSRP1, CSTB, CTCFL, CTDNEP1, CTSH, CTTN, CUL7, CXXC5, CYP39A1, CYRIA, CYSTM1, CYTH4, DCPH1,
DCTN6, DCUN1D1, DDX3Y, DEF8, DENND10, DENND2D, DENND3, DENND6B, DEPTOR, DHRS4, DHRS7, DIP2C, DKK1, DLG1, DMXL1, DNAJA4, DNAJC10, DNAJC15, DNAJC5, DNAJC8, DNASE1, DNASE2, DNER, DOP1A, DPYSL2,
DRC4, DRC9, DUSP14, DUSP2, DUSP5, DVL2, DYNLT1, DYNLT2B, DYNLT4, EBF3, EBI3, ECE1, ECSIT, EEF1A2, EEPD1, EGR1, EIF1AY, EIF2A, EIF2D, EIF4A2, EIF4EBP1, ELMO1, ELOVL5, EMC6, EMC7,
EML6, EOGT, EPS15L1, EPS8L2, ERC2, ERFL, ERI1, ERLIN2, ERP44, ESR2, ESYT2, EXO5, EXOC1, EYA2, EYA3, F8A2, F8A3, FAM107B, FAM167A, FAM194C, FAM216A, FAM221A, FAM24B, FAM81A, FBXO10,
FBXO38, FBXO6, FDFT1, FERMT3, FES, FFAR1, FGD6, FGR, FJX1, FKBP14, FKBP15, FMNL3, FNBP1, FNDC1, FOLR2, FOXD1, FRA10AC1, FRMD5, FSCN1, FSD2, FUCA2, FURIN, FUT8, FXR2, FYTTD1,
FZD8, GABARAPL2, GALM, GAREM2, GARRE1, GATB, GATM, GBA3, GCH1, GCHFR, GCNT2, GDI2, GDPD5, GET1, GFOD1, GFOD2, GGA2, GGH, GLIPR1, GMIP, GMPR2, GNA13, GON7, GOT2, GPAT4,
GPC4, GPLD1, GPR137B, GPR82, GPRASP1, GRAP, GRAPL, GRB2, GSTM4, GSTZ1, GSX2, GTF2F2, GTF2IRD1, GYG1, H1-0, HACD4, HADHA, HADHB, HDAC1, HEATR9, HEMGN, HENMT1, HERC4, HFM1, HIBCH,
HIGD2A, HIPK3, HLA-DRB5, HMBS, HMCES, HMGN1, HOMER3, HOOK3, HOXA1, HS2ST1, HS6ST1, HSD17B12, HSD17B7, HSDL2, HTR3A, HVCN1, ICAM3, IDH1, IDH3B, IER2, IFI30, IGF2BP1, IKBKB, IL12RB1, IL18,
IL21R, IL40, IL4R, IL9R, ILDR1, IMP4, IMPACT, INA, INCA1, INPP5B, INPP5F, INTS9, IPCEF1, IRF8, IRS1, ITGA6, ITGAL, ITGAV, ITGB2, ITGB7, ITPKB, ITPRID2, ITSN2, IZUMO4, JOSD1,
KANK1, KAT2B, KATNAL1, KATNB1, KBTBD8, KCNAB2, KCNK12, KCNK13, KCNK6, KCNMB3, KCNN3, KDM5D, KGD4, KHDRBS2, KIAA0930, KIAA1549L, KIF1C, KIF3B, KLHL6, LACC1, LAGE3, LAPTM5, LASP1, LCK, LGMN,
LMO2, LOC102724560, LONRF1, LOXL2, LPIN1, LRCH3, LRIG1, LRRC1, LRRC32, LRRC4, LRRK1, LSM10, LSP1, LSR, LTA, LXN, LYN, LYPD6B, LYPLA1, LYRM4, LYSET, LYSMD2, MACC1, MAP10, MAP2K1,
MAP3K7, MAP3K7CL, MAP3K8, MAP3K9, MAP4K1, MAP4K4, MAP6, MAPK10, MAPK12, MAST2, MCAM, MCFD2, MCOLN2, MCPH1, MDFIC, MDH1, MED12L, MED26, MED31, MEF2B, MEF2C, MEIS2, METRNL, MFHAS1, MFSD6,
MGME1, MGMT, MICA, MICAL3, MICU2, MICU3, MIDEAS, MINDY3, MINK1, MIXL1, MMP15, MMP21, MNT, MOB1B, MOB3A, MOGAT3, MPZ, MPZL3, MRI1, MRPL35, MRPL40, MRPL44, MRPL45, MRPL48, MRPL52,
MRPS18B, MRPS27, MRPS31, MRPS35, MRPS9, MS4A1, MSR1, MTFR1, MTMR9, MTX2, MTX3, MVD, MVK, MYADM, MYBL1, MYO1E, MYO1G, MYO3B, MYO9A, MYO9B, MYORG, MYPOP, NABP1, NALF2, NANS,
NAP1L5, NAPB, NAPG, NAT14, NCF1, NCF4, NCOA3, NCOR2, NCR3LG1, NDST1, NDUFA10, NDUFAF7, NDUFB5, NDUFS1, NEK6, NFATC1, NIPSNAP3A, NIT2, NLRC3, NLRP11, NLRP4, NMRAL1, NOL12, NOTUM, NPIPA3,
NPIPB12, NPRL2, NQO2, NRARP, NSA2, NSG1, NSMCE2, NSMF, NT5C3A, NUDT11, NUGGC, NUP93, OAS3, OGA, OGG1, OLA1, OR2J2, OR4C6, OR51M1, OR5B21, ORMDL1, OSBPL10, OSBPL3, OSTF1, P2RX5,
P2RY12, P2RY8, P4HTM, PACSIN1, PAFAH1B1, PAG1, PALD1, PALM2AKAP2, PARD3, PARD6G, PARN, PARP3, PAX9, PCDHGA10, PCDHGA12, PCDHGA9, PCDHGB6, PCDHGC3, PCDHGC4, PCDHGC5, PCED1B, PCK1, PCM1, PCMT1, PDCD10,
PDCD2, PDE4A, PDE6B, PDE9A, PDGFD, PDK3, PDLIM2, PDP2, PDPK1, PDZRN3, PELI1, PELP1, PEX11A, PEX3, PFN1, PFN2, PHAF1, PHTF1, PHYHD1, PICK1, PIGF, PIGL, PIP4K2A, PIR, PISD,
PITPNA, PITX1, PKHD1L1, PKMYT1, PLCG2, PLEK, PLEKHF2, PLEKHJ1, PLEKHO2, PLIN1, PLPP3, PLPP5, PLSCR1, PLXNC1, PMPCA, PMS1, PNKD, PNOC, PNPLA4, POLG2, POLR2C, POLR2K, POTEF, POU2AF3, PPM1M,
PPP1R16B, PPP1R2, PPP1R36, PPP1R3B, PPP2CB, PPP2R3B, PPP2R5C, PPP3CB, PPP3CC, PRAC2, PRAF2, PRAG1, PRDM15, PRDX2, PRKAB1, PRKACB, PRKAR2A, PRKCA, PRKCD, PRORP, PRPSAP2, PRR33, PSME3IP1, PSPH, PTAFR,
PTCD3, PTDSS1, PTGS1, PTK2, PTK2B, PTPN18, PTPN20, PTPN22, PTPN7, PTPRH, PTPRS, PVRIG, PXMP4, QARS1, QDPR, QPCT, QPRT, QSOX2, RAB11FIP1, RAB11FIP4, RAB14, RAB25, RAB2A, RAB30, RAB33A,
RAB5A, RAB7A, RAB8B, RAB9A, RAC2, RAMACL, RAP1A, RAP2B, RASAL3, RASGRP3, RASL11A, RBBP9, RBM6, RBPMS2, REL, RELL2, RERE, RFESD, RFTN1, RGCC, RGS10, RGS14, RGS18, RGS20, RGS3,
RGS9BP, RHOA, RHOBTB2, RHOQ, RIBC2, RIC8B, RINL, RIPK1, RIPOR2, RMDN1, RMND1, RNASET2, RNF14, RNF144A, RNF149, RNF167, RNF168, RNF19B, RNF208, RNF38, RNF4, RNLS, ROBO1, RPAIN, RPP25,
RPS4Y1, RRAS2, RRM2B, RSAD2, RSPO4, RSPRY1, RUBCN, RUNX1T1, RUNX2, RUNX3, S100Z, S1PR2, SACK1G, SAMM50, SARS2, SC5D, SCAMP2, SCIMP, SCRN1, SDR42E1, SEC62, SEL1L3, SELENOT, SEMA4A, SENP5,
SEPHS2, SERINC5, SERPINA9, SERPINB1, SERPINB9, SERPINF1, SFT2D1, SFTPA2, SFXN4, SGK1, SGMS1, SGSM2, SH3RF3, SHISA8, SHISAL2A, SHLD1, SIAH2, SIRPA, SKAP2, SLAMF1, SLC15A4, SLC1A1, SLC22A7, SLC25A11, SLC25A12,
SLC25A27, SLC25A37, SLC25A42, SLC2A1, SLC30A9, SLC35B3, SLC38A3, SLC43A1, SLC43A2, SLC4A11, SLC5A10, SLC6A4, SLC6A6, SLC7A7, SLC7A8, SLC9A1, SLC9A3, SLC9A5, SLCO3A1, SLCO4A1, SLTM, SLX4, SMAP2, SMARCB1, SMIM19,
SMIM20, SMPDL3A, SMYD4, SNAPC5, SNX10, SNX22, SNX8, SOAT1, SOAT2, SORBS2, SORL1, SPAG7, SPATA13, SPATS2, SPG21, SPON2, SQOR, SRC, SRR, SRSF5, SRXN1, SSBP3, SSTR2, SSTR3, ST6GAL1,
STAC3, STAM2, STAP1, STAT1, STK10, STK17A, STK17B, STK40, STX12, SULT1A1, SYBU, SYCP2L, SYMPK, SYNE1, SYNE2, SYNGR1, SYNGR4, SYNJ2BP, SYNJ2BP-COX16, SYPL1, TAC4, TACC1, TAMM41, TAOK3, TASOR2,
TAX1BP3, TBC1D14, TBC1D30, TBC1D8B, TBCC, TCEA1, TCEAL8, TCTN2, TDRD1, TESC, TEX9, TFCP2, TFEB, TFR2, THADA, THY1, TIMM22, TIPARP, TK2, TLR1, TLR10, TLR6, TM6SF1, TM9SF2, TMBIM1,
TMED8, TMEM14A, TMEM200A, TMEM242, TMEM254, TMEM255B, TMEM272, TMEM44, TMEM64, TMEM68, TMEM87B, TMF1, TMIGD3, TMOD2, TMSB15B, TNF, TNFRSF10A, TNFRSF10D, TNFRSF11A, TNFSF13, TNFSF8, TNIP1, TNIP2, TNKS, TNNI2,
TNS3, TOB1, TOR4A, TOX, TOX4, TP53, TPCN2, TPD52, TRAF3IP2, TRAF5, TRAPPC1, TREML4, TRIB2, TRIM41, TRPV2, TSLIG1, TSPAN18, TTC14, TTC19, TTC9, TUBA4B, TUBB2A, TUBB3, TUBB6, TUFM,
TUFT1, TULP4, TYR, TYROBP, UBA3, UBE2G1, UBE2J1, UBXN10, UBXN2A, UCHL1, UGGT1, UIMC1, UNC13B, UPP1, UQCR10, USB1, USP12, USP2, USP30, USP4, USP40, USP43, USP6NL, USP7, USP8,
USP9Y, UTY, VAMP1, VAPA, VASP, VAV2, VCL, VEZT, VGLL4, VILL, VNN2, VOPP1, VPS37A, VPS53, VWA2, VWCE, WDR35, WHAMM, WIPF1, XKR6, XRCC4, YIPF5, ZBTB4, ZC3H15, ZCCHC14,
ZEB1, ZFAND4, ZFAND6, ZFP2, ZFP3, ZFY, ZGLP1, ZKSCAN7, ZNF114, ZNF141, ZNF239, ZNF283, ZNF287, ZNF300, ZNF302, ZNF318, ZNF319, ZNF354A, ZNF354B, ZNF382, ZNF418, ZNF43, ZNF433, ZNF485, ZNF486,
ZNF501, ZNF503, ZNF518B, ZNF525, ZNF544, ZNF595, ZNF606, ZNF695, ZNF718, ZNF726, ZNF732, ZNF777, ZNF827, ZNF835, ZNF879, ZNF90, ZSCAN18, ZZEF1
